Organism: Homo sapiens
Source: Enrichr library LINCS L1000 Chem Pert
Set type: genes differentially expressed after treatment with a drug or compound
Resource: https://clue.io/

Up-regulated or higher (95):
ITPR2, PPIB, CYP2E1, EID1, MAPKBP1, LOX, JUN, NUDT2, NPAS2, KCNA3, COPS7B, TMEM156, ERC2-IT1, BCKDHB, AGER, ATXN2L, BIRC5, ARHGAP19, F3, BMERB1, PKLR, TBC1D1, CD163, ERG28, ASS1,
CASQ2, BBIP1, PPID, IQCC, ATXN1, ZNF512B, TGFB2, GP2, TMEM161A, APOE, TGM3, ZFAND5, NOS2, MAP4K1, CAMK2B, PRAMEF12, TG, ADCY9, APBA3, OR10J1, CAPN9, MIS18A, HTR5A, ZNF706, PHC1,
DOCK6, NSUN6, KIFC3, FEN1, CDKL3, CLCNKB, TAF1A, NPL, WNT7A, CPSF7, AP2B1, TAF1D, NOTCH2, FKBP1A, LONP2, CBLB, MAP3K7, TGM2, BMP2, CCND2, PRAMEF11, DICER1, FAM86B1, KLK13, RGS9,
ENPP1, ITIH4, PSG3, FAM50B, ZMYM6, IL17RC, MSX1, RIPOR1, TOX4, PSG7, TCF3, PLXNB2, IGFALS, MLN, PMS2P1, BEX4, LHCGR, TM4SF1, NR4A3, GTF2E1

Down-regulated or lower (201):
MAP2K5 CDC42BPA HIKESHI NAXD BABAM2 H4C4 BTG3 DOC2B PCM1 ABCD2 JMJD6 H2BC10 CADM4 EML3 PSMD2 PSME2 TMCO1 ICAM1 EIF1AX CYP27B1 LIPA ACTL8 ADCY10 DEGS1 STAT3
KHDC4 ATXN7L1 EGFL6 EGFR SKIC2 EED AMACR ARID5B CALM1 HROB CRISP1 ELF5 ARHGAP25 DNAI2 FERMT2 DNAL4 FUT7 ABCF1 AOC4P AP3S2 COPS7A GALNT1 CD163 IGHM SMIM2
APOM HLA-C BHLHE40 KIF14 SH3BP5 C2CD2 MTERF3 DMAC2L RFC2 LYRM1 WASHC5 GGA2 DDT CD84 ANXA5 HCG4B AUH CA4 BATF ELAC1 NGRN AOAH ABCC6 ASMT RHOV
KLF9 ASIC2 CD4 RAD51C CHI3L1 ABCA5 ANKRD10 AQP1 BSPRY CCL5 COL11A2 BIN3-IT1 HEMK1 ASMTL-AS1 COPZ2 FKBP4 DNALI1 FTCD CCN2 AMDHD2 BRMS1 CTTN ANGPTL2 DSG2 CASP10
DAXX SORBS3 CTF1 BET1 DPYSL3 ARHGEF40 BNIP3L FLJ42627 ZNF586 RXYLT1 PPIL2 CD6 COL10A1 YJU2 EDNRB BMP7 BAD GNPDA1 DHRS2 APOO AHR ACTB CCNT2 RECK CASP3
DNTTIP2 GJB1 FBXL6 ANKRD55 RPN1 AGRP CDC25B CCT8 CD63 FOXA2 PRPF31 DOK5 GOLGA7 EDA CCR9 FOXC2 STAT5B METRN AASS AURKA CTRL CALCA DNAJA3 C3 C11orf71
IFNA2 SLC19A4P BMAL2 MAPKAPK2 ARID3B COL6A1 AQP4 NUP93 MELK DEPDC5 PARP1 ANXA11 ASB1 ATG12 BTBD1 GNG11 FGF20 CALU FFAR3 PSMA7 KAT6A PHGDH ABCA6 CYP3A43 TFDP1
HLA-E FAM149B1 LPGAT1 CAMK1G EPB41L2 HSPH1 HRK AKR1C1 JPT2 SPAG7 CD55 ARPC2 HDAC6 AIDA ANO2 NNT GNA12 SQOR ATP5F1C DDX3X ARHGAP17 CHIC2 ARIH2 SGCB SMNDC1
FBXO38

Set: CPC013 PC3 6H-hy-50940-10.0
